Gene list: TFG
Species: Homo sapiens
Database: Harmonizome dataset CM4AI KOLF21J CRISPRi Gene Perturbation Atlas
Description: TRK-fused gene. There are several documented fusion oncoproteins encoded partially by this gene. This gene also participates in several oncogenic rearrangements resulting in anaplastic lymphoma and mixoid chondrosarcoma, and may play a role in the NF-kappaB pathway. Multiple transcript variants have been found for this gene. [provided by RefSeq, Sep 2010] (NCBI Entrez Gene Database, 10342)
Set type: gene perturbation
Association: gene-gene perturbation associations by differential expression of gene A following perturbation of gene B
Measurement: gene expression by RNA-seq

Increased expression (262):
FAM90A26 SPINK6 HCRTR1 ADRB2 PON3 PCDHB9 PDZD7 PKMYT1 TMEM191C GJA10 ZNF800 SLC16A3 NPSR1 IL22RA1 JUNB SERPINA11 UPK3B ENPP6 COL20A1 CFAP74 MYBPHL MYO7A FGF20 SLC6A1 SLC5A2
FAM167A JTB RXFP1 AKR1C1 TGFB3 UNC13C GRIN2C PRDM16 RAC2 SPX MPP4 MYL7 UPP2 RAVER2 CAMK1G TPH1 OR5A1 BRICD5 SHE NUDT17 OGN REN SERF1A CA7 F7
LCN12 KIAA2012 CD68 CPB2 CRIP2 CRIP1 NUDT18 RHOJ CATSPERQ GASK1B GGTA1 GPAT3 GOLGA6L7 DDC ST6GALNAC2 AANAT CAPN9 LDB3 RD3 DNAAF1 IFIT1B NSG2 TMEM35A PLPP7 SPMIP9
DNAAF19 LIAT1 TNS1-AS1 CSP2 SYT15B SPMIP8 CIMAP1D CTXND1 ATP5MGL VXN CFAP141 ACSL6 REP15 FCER2 FCGR2A THPO IFIT2 OR2A7 HBA2 NRN1 COL19A1 SMOC1 SIX3 CCDC116 TMPRSS11F
ZIC1 NPNT ZNF575 ABO IL16 FGFBP2 IL1R2 VCX3A ADIG MRPL34 C7orf57 C6orf118 TBX3 PDE1B RSPH14 HLX TNN ISL1 CHI3L1 LIME1 PDZRN4 SFRP4 PCDHA13 KLK4 KLK3
CFAP47 ZC3H11D MSR1 UTS2R PTPN22 NUPR1 BAHCC1 DRD4 NUTM1 ARR3 LCN1 LHFPL1 CAMK2A PRM1 C11orf16 AFAP1L2 CDH15 FIBIN TBXA2R RSPH10B DRD2 ITGB7 ITGB2 ITGA8 MSMP
ADAP1 INSL3 INSL6 RASA4 POU4F1 PLA2G2A CASQ1 CLEC18A DRC1 TEX29 BHLHA15 SLC25A35 SLC25A34 FLRT3 IGSF6 DCTN2 TPPP3 SCUBE3 SCNN1B HTR1B IP6K3 GPR61 ATP10B NCOA6 OCA2
BCL2L15 TMPPE GOLGA8N CYGB RTN4RL1 AQP1 CLPSL2 CYP2C19 VTCN1 SLC30A10 SLITRK1 FADS6 ABCA10 FRS3 LAD1 HS3ST6 TMEM45B AGBL4 CHRFAM7A ZC2HC1B RDH16 PRG2 IRX5 GALNT5 LPA
KRTAP9-4 TNMD DNAH1 NTNG2 TAS2R46 ADRA1D CFAP221 SLA2 OPRK1 F10 TCEANC GFI1B EBLN2 TUBA8 NACA2 BMX APLNR IGFBP7 TTLL10 MBOAT4 TESPA1 ATF2 HES6 COL4A3 MMP2
NSMCE2 GSTM2 ALDH6A1 BCLAF3 ZSWIM8 OTX1 SLC14A2 NCS1 ACTR3B CD163L1 GMCL1 FYRD1 CDC42EP3 EWSR1 RARS2 B3GNT7 SLC25A15 PDHB SGSM3 PARD6A HSDL2 KCTD13 PANK3 ACTR2 CNTNAP3B
MYL11 ARHGAP6 CACNA1D CTC1 EFL1 UGCG CEP295 CDK8 EXO5 DNM2 SDC1 DNAI4

Decreased expression (111):
GRM1, GUCA1A, TIPARP, KIF11, TRRAP, ARSD, GPER1, MTHFSD, ARRDC1, ETNK1, TK2, LRRC34, AP4M1, MRGBP, PHEX, ZNF691, CTDSP2, FILIP1, KMT2B, HSD17B11, C22orf39, AGAP5, SMIM18, PIDD1, TNFRSF11B,
SFR1, THBS3, TMEM11, SEMA6A, SLC12A1, BORCS6, SCARF2, SHROOM1, TRIP4, SLC49A3, API5, KISS1R, ZNG1F, BLOC1S3, TOX2, LOC124904542, OR2A12, MYORG, LMO2, TCL1B, HSPA12B, PTPRR, C2, TDRD6, GPR162,
BTN3A1, MUC1, ZNF583, GALNT9, CELA2B, EBF1, DACT3, EBF4, SCN3B, SOWAHD, ZC3H18, ANGPTL7, DIABLO, LYPD1, FCRLB, PCDHGA1, APBB3, HSD17B3, PLA2G12A, ZBED1, MIEF1, MAFK, SPMIP5, RPGRIP1L, MNS1,
AHCTF1, AMMECR1L, FGFR3, EGFL8, UPF2, BACE1, BLZF1, CAPS2, SCARB2, NELFA, IFT80, IFT22, ZFP37, ERN1, DGKA, EML3, EMILIN2, LMOD1, VSTM5, IRX3, LXN, YY2, DUSP28, SCML1, HEMK1,
MICAL2, GNL3, MRPS22, LIN54, MRNIP, TENM4, EXOSC4, PAFAH1B2, TFG, ARID1A, SSBP1
